# Rimonabant (Hydrochloride)_MIA PaCa-2

Organism: Homo sapiens
Source: Harmonizome dataset Tahoe Therapeutics Tahoe 100M Perturbation Atlas
Set type: drug perturbation
Association: gene-drug perturbation associations by differential expression of gene following drug perturbation
Measurement: gene expression by RNA-seq

Rimonabant (Hydrochloride) perturbation in MIA PaCa-2 cell line (Tahoe Therapeutics)

Increased expression (100):
- PTMA (prothymosin alpha)
- HSP90AB1 (heat shock protein 90 alpha family class B member 1)
- NPM1 (nucleophosmin 1)
- TMSB4X (thymosin beta 4 X-linked)
- EEF2 (eukaryotic translation elongation factor 2)
- FMNL2 (formin like 2)
- HSP90AA1 (heat shock protein 90 alpha family class A member 1)
- HSPA9 (heat shock protein family A (Hsp70) member 9)
- RPL37A (ribosomal protein L37a)
- HNRNPH1 (heterogeneous nuclear ribonucleoprotein H1)
- PRRC2C (proline rich coiled-coil 2C)
- PABPC1 (poly(A) binding protein cytoplasmic 1)
- RPS12 (ribosomal protein S12)
- SRRM2 (serine/arginine repetitive matrix 2)
- ANKRD11 (ankyrin repeat domain 11)
- HNRNPU (heterogeneous nuclear ribonucleoprotein U)
- HSP90B1 (heat shock protein 90 beta family member 1)
- SET (SET nuclear proto-oncogene)
- CAPRIN2 (caprin family member 2)
- RPL3 (ribosomal protein L3)
- CALR (calreticulin)
- OGA (O-GlcNAcase)
- GARS1 (glycyl-tRNA synthetase 1)
- HNRNPA2B1 (heterogeneous nuclear ribonucleoprotein A2/B1)
- RNF145 (ring finger protein 145)
- HDGF (heparin binding growth factor)
- PDIA6 (protein disulfide isomerase family A member 6)
- RPS3 (ribosomal protein S3)
- SRSF11 (serine and arginine rich splicing factor 11)
- RPS27A (ribosomal protein S27a)
- PUM2 (pumilio RNA binding family member 2)
- LUC7L3 (LUC7 like 3 pre-mRNA splicing factor)
- WDR43 (WD repeat domain 43)
- TPM3 (tropomyosin 3)
- FXR1 (FMR1 autosomal homolog 1)
- XPO1 (exportin 1)
- EEF1A1 (eukaryotic translation elongation factor 1 alpha 1)
- MATR3 (matrin 3)
- RPL4 (ribosomal protein L4)
- PCBP2 (poly(rC) binding protein 2)
- VEGFA (vascular endothelial growth factor A)
- YWHAE (tyrosine 3-monooxygenase/tryptophan 5-monooxygenase activation protein epsilon)
- RPL7A (ribosomal protein L7a)
- RASAL2 (RAS protein activator like 2)
- DNAJC5 (DnaJ heat shock protein family (Hsp40) member C5)
- CAMTA1 (calmodulin binding transcription activator 1)
- MLLT10 (MLLT10 histone lysine methyltransferase DOT1L cofactor)
- RPS6 (ribosomal protein S6)
- TOP1 (DNA topoisomerase I)
- SPIRE1 (spire type actin nucleation factor 1)
- MYH9 (myosin heavy chain 9)
- KDM3A (lysine demethylase 3A)
- CRIM1 (cysteine rich transmembrane BMP regulator 1)
- RPL17-C18orf32 (RPL17-C18orf32 readthrough)
- RPS17 (ribosomal protein S17)
- RBM25 (RNA binding motif protein 25)
- RPL23 (ribosomal protein L23)
- RPL5 (ribosomal protein L5)
- TAF15 (TATA-box binding protein associated factor 15)
- SYNCRIP (synaptotagmin binding cytoplasmic RNA interacting protein)
- TRA2A (transformer 2 alpha homolog)
- BCLAF1 (BCL2 associated transcription factor 1)
- UBA2 (ubiquitin like modifier activating enzyme 2)
- WAC (WW domain containing adaptor with coiled-coil)
- ZNF292 (zinc finger protein 292)
- ADAM9 (ADAM metallopeptidase domain 9)
- RPL7 (ribosomal protein L7)
- SREK1 (splicing regulatory glutamic acid and lysine rich protein 1)
- EIF4G1 (eukaryotic translation initiation factor 4 gamma 1)
- PTPRF (protein tyrosine phosphatase receptor type F)
- FTL (ferritin light chain)
- TOP2A (DNA topoisomerase II alpha)
- NUP58 (nucleoporin 58)
- HELZ (helicase with zinc finger)
- HSPD1 (heat shock protein family D (Hsp60) member 1)
- FBXO42 (F-box protein 42)
- PTP4A2 (protein tyrosine phosphatase 4A2)
- CKAP5 (cytoskeleton associated protein 5)
- OGT (O-linked N-acetylglucosamine (GlcNAc) transferase)
- RPS8 (ribosomal protein S8)
- GIGYF2 (GRB10 interacting GYF protein 2)
- RBM39 (RNA binding motif protein 39)
- TENT2 (terminal nucleotidyltransferase 2)
- RPL31 (ribosomal protein L31)
- HSPA8 (heat shock protein family A (Hsp70) member 8)
- KTN1 (kinectin 1)
- NUCKS1 (nuclear casein kinase and cyclin dependent kinase substrate 1)
- STRN3 (striatin 3)
- HNRNPR (heterogeneous nuclear ribonucleoprotein R)
- RPS23 (ribosomal protein S23)
- MOK (MOK protein kinase)
- FAR1 (fatty acyl-CoA reductase 1)
- HNRNPA1 (heterogeneous nuclear ribonucleoprotein A1)
- SETD5 (SET domain containing 5)
- RPL37 (ribosomal protein L37)
- MKI67 (marker of proliferation Ki-67)
- TRIO (trio Rho guanine nucleotide exchange factor)
- CHD1 (chromodomain helicase DNA binding protein 1)
- ZFC3H1 (zinc finger C3H1-type containing)
- FAM13B (family with sequence similarity 13 member B)

Decreased expression (100):
- GAPDH (glyceraldehyde-3-phosphate dehydrogenase)
- TP63 (tumor protein p63)
- PSD3 (pleckstrin and Sec7 domain containing 3)
- SCD (stearoyl-CoA desaturase)
- TM4SF1 (transmembrane 4 L six family member 1)
- LOC112694756 (uncharaterized LOC112694756)
- IMMP2L (inner mitochondrial membrane peptidase subunit 2)
- NFAT5 (nuclear factor of activated T cells 5)
- CD44 (CD44 molecule (IN blood group))
- STAT1 (signal transducer and activator of transcription 1)
- VIM (vimentin)
- RIGI (RNA sensor RIG-I)
- EGR1 (early growth response 1)
- WARS1 (tryptophanyl-tRNA synthetase 1)
- ARHGAP5 (Rho GTPase activating protein 5)
- RASSF8 (Ras association domain family member 8)
- PARP14 (poly(ADP-ribose) polymerase family member 14)
- SEMA3A (semaphorin 3A)
- ACTG1 (actin gamma 1)
- TXNRD1 (thioredoxin reductase 1)
- EHBP1 (EH domain binding protein 1)
- FTH1 (ferritin heavy chain 1)
- RNF213 (ring finger protein 213)
- CADM2 (cell adhesion molecule 2)
- SP100 (SP100 nuclear body protein)
- ZBTB38 (zinc finger and BTB domain containing 38)
- ERRFI1 (ERBB receptor feedback inhibitor 1)
- HMGA1 (high mobility group AT-hook 1)
- RUNX1 (RUNX family transcription factor 1)
- PLSCR1 (phospholipid scramblase 1)
- SERPINE1 (serpin family E member 1)
- SERPINB9 (serpin family B member 9)
- PHLDA1 (pleckstrin homology like domain family A member 1)
- RAB7A (RAB7A, member RAS oncogene family)
- CSMD3 (CUB and Sushi multiple domains 3)
- DDX60L (DExD/H-box 60 like)
- PDE10A (phosphodiesterase 10A)
- ASAP1 (ArfGAP with SH3 domain, ankyrin repeat and PH domain 1)
- NPAS2 (neuronal PAS domain protein 2)
- HDAC9 (histone deacetylase 9)
- KPNA4 (karyopherin subunit alpha 4)
- HLA-B (major histocompatibility complex, class I, B)
- PMP22 (peripheral myelin protein 22)
- KLF6 (KLF transcription factor 6)
- ZDHHC14 (zDHHC palmitoyltransferase 14)
- EXOC4 (exocyst complex component 4)
- BIRC3 (baculoviral IAP repeat containing 3)
- TMSB10 (thymosin beta 10)
- MCTP1 (multiple C2 and transmembrane domain containing 1)
- DST (dystonin)
- RPL35A (ribosomal protein L35a)
- RABGEF1 (RAB guanine nucleotide exchange factor 1)
- ZC3HAV1 (zinc finger CCCH-type containing, antiviral 1)
- IFIH1 (interferon induced with helicase C domain 1)
- ZSWIM6 (zinc finger SWIM-type containing 6)
- OSMR (oncostatin M receptor)
- SQSTM1 (sequestosome 1)
- HELZ2 (helicase with zinc finger 2)
- AFF4 (ALF transcription elongation factor 4)
- LDHA (lactate dehydrogenase A)
- MT2A (metallothionein 2A)
- CFAP299 (cilia and flagella associated protein 299)
- AHNAK (AHNAK nucleoprotein)
- SERPINB1 (serpin family B member 1)
- TNS3 (tensin 3)
- IFIT3 (interferon induced protein with tetratricopeptide repeats 3)
- NT5E (5'-nucleotidase ecto)
- EMP1 (epithelial membrane protein 1)
- TAPBP (TAP binding protein)
- PODXL (podocalyxin like)
- PARP4 (poly(ADP-ribose) polymerase family member 4)
- VCL (vinculin)
- GNB1 (G protein subunit beta 1)
- SMURF1 (SMAD specific E3 ubiquitin protein ligase 1)
- DTX3L (deltex E3 ubiquitin ligase 3L)
- TNFRSF10D (TNF receptor superfamily member 10d)
- SGK1 (serum/glucocorticoid regulated kinase 1)
- SMYD3 (SET and MYND domain containing 3)
- WNK1 (WNK lysine deficient protein kinase 1)
- JUN (Jun proto-oncogene, AP-1 transcription factor subunit)
- NDRG1 (N-myc downstream regulated 1)
- FBXO11 (F-box protein 11)
- ZNF644 (zinc finger protein 644)
- TSC22D1 (TSC22 domain family member 1)
- CXCL8 (C-X-C motif chemokine ligand 8)
- AGAP1 (ArfGAP with GTPase domain, ankyrin repeat and PH domain 1)
- RPS6KA3 (ribosomal protein S6 kinase A3)
- ZNFX1 (zinc finger NFX1-type containing 1)
- SLCO1B3 (solute carrier organic anion transporter family member 1B3)
- WWTR1 (WW domain containing transcription regulator 1)
- TFPI (tissue factor pathway inhibitor)
- EIF2AK2 (eukaryotic translation initiation factor 2 alpha kinase 2)
- DPH6 (diphthamine biosynthesis 6)
- PYGL (glycogen phosphorylase L)
- OAS2 (2'-5'-oligoadenylate synthetase 2)
- DPYD (dihydropyrimidine dehydrogenase)
- ZNF217 (zinc finger protein 217)
- DNER (delta/notch like EGF repeat containing)
- PYGB (glycogen phosphorylase B)
- IFIT2 (interferon induced protein with tetratricopeptide repeats 2)
